Organism: Homo sapiens
Source: Enrichr library L1000 Kinase and GPCR Perturbations
Set type: genes differentially expressed after knockdown, knockout, mutation or overexpression of the named gene
Resource: https://clue.io/

Up-regulated or higher (300):
ABCA2, ACAD10, ACOT11, ACOX1, ACYP1, ADAM2, ADAM22, ADAM30, ADGRB3, AGMAT, AGPAT4, ALDH1L1, ALOXE3, ANGPTL3, APOL5, ARB2A, ARHGDIG, ARL2BP, ASB6, ASMTL-AS1, ATG10, ATP10D, ATP2B2, ATP4B, ATXN3,
ATXN8OS, BAIAP2L2, BCOR, BOLA1, BSPRY, C14ORF56, CABP1, CATSPERG, CBLB, CBLIF, CCT8L2, CDH10, CDK13, CDK17, CDK5R1, CDS1, CEACAM4, CEP104, CFAP46, CHMP5, CNMD, COL3A1, COPG2IT1, COQ7, COQ8B,
CORT, CPTP, CRCP, CRYBG2, CS, CSTF2T, CTAGE11P, CYP19A1, CYP2C8, DHDDS, DHRS2, DHX38, DISC1, DLGAP2, DMC1, DNAAF5, DNAI4, DRC11, DTNB, EDA, EGR1, EP400, EPHA3, EPS8L1, ETV1,
FAM13C, FAM215A, FAM224A, FH, FKBP6, FNDC11, FOXA2, FOXJ1, FUT9, G6PC2, GIPR, GLRB, GOLGA6A, GPATCH8, GPR88, GRIA1, GRTP1, GUF1, HAO1, HOXA3, HOXB8, HR44, HTN1, HTN3, HYDIN,
IFNA2, IL13RA2, IL1RAPL2, IQCB1, IQSEC2, KAZALD1, KCNA1, KCNAB2, KCNE1, KCNH4, KCNK13, KCNQ2, KDM4D, KDSR, KIR2DL3, KIR3DL3, KIR3DS1, KIT, KLF11, KLHL11, KLHL12, KRT36, KRTAP2-4, LIG3, LIN37,
LMBRD1, LMTK2, LOC100093698, LOC100506571, LOC284244, LOC441204, LRRC3, LRRC49, LRRC8B, LRRN2, LTC4S, LUZP4, MAGEC3, MAST2, MC2R, MC5R, MCM4, MCTP1, MGAT3, MLLT10, MMACHC, MOB3B, MRM3, MROH7, MRPL22,
MRPL41, MS4A5, MTOR, MUC3A, MUC7, MYB, MYO7B, NAP1L2, NCOA3, NEK3, NEU3, NFASC, NFKB2, NHLH1, NMBR, NPFF, NPPA, NR1H2, NR6A1, NUP153, NUP54, NYX, OPRL1, OR10J1, OR2F2,
OR2J2, OR2J3, OR2S2, OR3A1, OR7C1, PCDHGA8, PCNX1, PCSK6, PDE1B, PEX5L, PGAP4, PHACTR2, PHLPP2, PIP4K2B, PITPNM3, PKNOX1, PLA2R1, PLCXD1, PMFBP1, POLG2, PPAN, PPM1A, PPP2R2B, PPP4R3A, PPP5C,
PRKCE, PRKG1, PRUNE2, PTEN, PTPN1, PTPN22, QKI, R3HCC1L, RAB35, RADX, RAP2B, RASA1, RASA2, RASAL2, RBM12B-AS1, RBM19, RBM28, RBM4B, RBP4, RCVRN, RLF, RORB, RPA1, RXFP3, S1PR2,
SAA3P, SAP30L-AS1, SCN8A, SCUBE3, SHH, SLC25A14, SLC6A12, SLC6A2, SLC6A9, SLC9A1, SLCO1B1, SMAD5-AS1, SMARCB1, SMIM8, SNHG20, SOX15, SOX2, SOX5, SP3P, SPA17, SPAM1, SPATA2, SPATA6L, SPINT3, SPTBN5,
SSX2IP, STAU1, STX7, SYK, SYN3, SYT12, TACR3, TAS2R1, TAS2R14, TBX5, TCEAL1, TCP11, TEX15, TF, TIAM2, TM4SF5, TMEM120B, TMEM143, TMOD2, TP53BP1, TRHR, TRIP11, TRPV5, TTC23, TTLL1,
UPF2, USP27X, VENTXP1, VPS13B, WAC, WAPL, WDR55, WNT2B, WWP2, YES1, ZBTB33, ZBTB6, ZBTB7C, ZC2HC1C, ZC3H14, ZC3H7B, ZCWPW1, ZFR, ZFYVE9, ZNF205-AS1, ZNF518A, ZNF573, ZNF778, ZNF780B, ZNF787

Down-regulated or lower (300):
ACSM1, ACTG2, ADRA1A, AGAP2, AIMP2, ALOX15B, ANAPC13, ANKRD34C, ANKRD36BP2, AP4S1, ARCN1, ARMCX3, ASAP3, ASIC3, ATP1B4, B3GNT4, BAZ2B, BCAN, BCO1, BDNF, BICDL1, BLVRA, BTF3, BTF3P11, C13ORF41,
C3AR1, C6orf120, CACNA1S, CACNA2D3, CACNB1, CACNG1, CACNG5, CAPN10, CAPN2, CARD14, CASR, CBARP, CBL, CBLN1, CCDC70, CCDC92, CD1C, CD86, CDC25C, CDC6, CDK1, CDKN2B, CEBPZ, CEMIP2, CENPN,
CEP250, CEP97, CHRM4, CIAO1, CNGA3, COL4A3, COMMD9, CRYBA1, CSN2, CXCR6, CYP24A1, DCAF11, DCAF8, DDAH1, DDX47, DGUOK, DIAPH2-AS1, DLGAP1, DLL3, DLX6, DNMT1, EBF2, EBI3, EDAR, EEF1G,
EGF, EHD4, EHMT1, ELAC1, ELMO1, EMC3, EMC8, EMILIN2, ENOX1, EPS8L2, ERBB2, EVA1B, EXOSC1, F2RL1, FAM53C, FAM76A, FASTK, FBRS, FBXO22, FDFT1, FEV, FGF6, FGFR4, FKTN, FLJ11710,
FLT3, FOLR1, FRMPD1, GABRB2, GABRG3, GAD2, GAPDH, GDNF, GFER, GJA1, GNAI2, GP2, GPD1, GPN2, GPR45, GRIN2C, GRM4, GSPT1, GSTT4, GTF2H1, GTPBP10, H1-1, H2BC13, HARS1, HECW1,
HFE, HIGD1B, HMHB1, HOXB3, HS3ST3B1, HTR1E, HTR6, HYI, IFNA6, IGHG1, IL12RB1, IL21, IL4, IMPG2, INPP5B, INTS9, ITGAE, KCNA4, KCNF1, KCNJ13, KIF15, KIR3DX1, KLF1, KPNA1, LDLRAD4,
LIMD1, LMAN1L, LOC100130331, LOC145678, LOC254896, LOC51145, LOC57399, LOC730227, LRRFIP2, LSS, MAK16, MALT1, MBD3, MC1R, MDH1, METTL4, MGAT5, MLNR, MOB4, MOS, MRPL33, MRPL48, MRPS18A, MRPS18C, MSMB,
MSN, MSR1, MTHFR, MTMR3, MTMR4, MTMR8, MTNR1B, MYL9, NAGLU, NCLN, NDUFA9, NDUFAF5, NECTIN1, NKIRAS2, NRBP1, NRTN, NUBP2, OGG1, OLFML2A, ONECUT1, OR10C1, OR1D2, OR2B6, P2RX3, PAIP1,
PBRM1, PBXIP1, PCYT1B, PDC, PDCD6IP, PDE4A, PDLIM5, PHF24, PHLDB1, PIAS2, PIN1P1, PLA2G3, PLEKHA5, PMS2P5, POLH, POLL, PPIAL4A, PREP, PRRG3, PSMD9, PTOV1, PTPN9, PVT1, PWP1, PXDN,
PYCR1, QPCT, RAB30, RAB3GAP2, RAPSN, RBM17, RCAN3, RDH8, REEP2, RMND5B, RND3, ROR1, RPLP0, RPS10, RPS17, RPS23, RPS28, RRH, SDC1, SEC24C, SEL1L, SELP, SEMA3B, SEMA4G, SENP3,
SF3B3, SLC14A2, SLC25A44, SLC9A7, SMPD1, SPACA1, SPINK2, SREK1, SRR, STAMBPL1, STX17, SUPT20H, SYDE1, TAGLN, TEX13B, TEX28, TEX41, TGFBI, THAP3, THOC5, TIAM1, TIMM10B, TIMM23, TIMP1, TM9SF1,
TMEM214, TNK1, TRIM62, TSG101, TSPAN32, TTC1, TTC21B, TUBG1, TXNRD1, UCP3, UNC45A, UNC93A, UQCC1, USP5, VAV3, VIM, WAS, WNT8B, XCR1, ZFPL1, ZIC4, ZKSCAN3, ZMPSTE24, ZSCAN16, ZWINT

Gene list: GPR78 knockdown 96h HA1E
